Gene set: LJP005 HS578T 3H-AZD-8330-10
Species: Homo sapiens
Database: Enrichr library LINCS L1000 Chem Pert
Set type: genes differentially expressed after treatment with a drug or compound
Resource: https://clue.io/

Up-regulated or higher (34):
COMP, MTSS1, MKNK2, ID3, STXBP2, BHLHE41, AOC1, EPHB2, DENND2D, EPHA3, IGFBP5, CLU, CEACAM5, BGN, SOX4, SLC7A11, SIRT3, XIST, BIK, GPER1, SLC1A4, FGFR3, SNX11, SGK1, MT1X,
HMGCS1, AQP1, CDKN2A, PCDH9, SPARCL1, RARRES1, CDC25B, BCAM, KRT14

Down-regulated or lower (37):
EGR3, FAM3C, GULP1, EREG, CITED2, HBEGF, BCHE, TLR4, AZGP1, KDM5D, HLA-DQB1, STX1A, SOX11, ETV1, MAFF, ARPP19, SMPDL3A, ANPEP, CCND1, PHLDA1, MYC, JUN, DUSP6, EDN1, CREB1,
PLAC8, DKK1, DUSP1, NRP1, ARHGAP29, ARG1, SOX9, DDX3Y, SPRY2, TMEM158, FOSL1, PHLDA2
